# CPC007 VCAP 6H-ncgc00183690-01-10.0

Organism: Homo sapiens
Source: Enrichr library LINCS L1000 Chem Pert
Set type: genes differentially expressed after treatment with a drug or compound
Resource: https://clue.io/

Up-regulated or higher (36):
- AASS (aminoadipate-semialdehyde synthase)
- ABCA4 (ATP binding cassette subfamily A member 4)
- ADH5 (alcohol dehydrogenase 5 (class III), chi polypeptide)
- ANK1 (ankyrin 1)
- APOF (apolipoprotein F)
- ARHGAP19 (Rho GTPase activating protein 19)
- BMP15 (bone morphogenetic protein 15)
- CASP10 (caspase 10)
- CD4 (CD4 molecule)
- CPD (carboxypeptidase D)
- CSF3R (colony stimulating factor 3 receptor)
- DFFB (DNA fragmentation factor subunit beta)
- EDDM3B (epididymal protein 3B)
- ERAL1 (Era like 12S mitochondrial rRNA chaperone 1)
- FAIM (Fas apoptotic inhibitory molecule)
- FLJ42627 (uncharacterized LOC645644)
- GADD45B (growth arrest and DNA damage inducible beta)
- GHR (growth hormone receptor)
- GJB3 (gap junction protein beta 3)
- GRN (granulin precursor)
- HTR3A (5-hydroxytryptamine receptor 3A)
- IFNGR1 (interferon gamma receptor 1)
- JMJD7 (jumonji domain containing 7)
- KLK3 (kallikrein related peptidase 3)
- NKAPD1 (NKAP domain containing 1)
- P2RY14 (purinergic receptor P2Y14)
- P2RY2 (purinergic receptor P2Y2)
- PLCE1 (phospholipase C epsilon 1)
- PTK2B (protein tyrosine kinase 2 beta)
- RAP1GAP (RAP1 GTPase activating protein)
- RBCK1 (RANBP2-type and C3HC4-type zinc finger containing 1)
- SLC2A6 (solute carrier family 2 member 6)
- TANK (TRAF family member associated NFKB activator)
- TCP11L1 (t-complex 11 like 1)
- TLCD3A (TLC domain containing 3A)
- TSKU (tsukushi, small leucine rich proteoglycan)

Down-regulated or lower (22):
OXCT1, HESX1, MAPKAPK2, KCND3, TMCO1, CORIN, DDX3X, CHML, MYL9, AGPAT1, CHIC2, DDX19A, ERG28, LSR, CEP83, SMNDC1, ITCH, EGFR, CPNE3, GRIN1, HADHB, CCNC
